CPC006 OV7 6H-BRD-A31107743-0.09
Homo sapiens, Enrichr library LINCS L1000 Chem Pert

Set type: genes differentially expressed after treatment with a drug or compound
Resource: https://clue.io/

Up-regulated or higher (102):
ABCD3 ABR ADCY2 ADH5 AKR1C2 ANPEP AP3S2 APEH ARFRP1 ARHGEF18 ARRB2 ASRGL1 ATP2B2 ATP2C1 BMP7 C2CD5 C5 CCL25 CDC14A CDH3 CDHR1 CPED1 CROCC CYP2W1 DARS1
DBH DCAF10 DNAH9 DNMT3L DRD2 DTNA EPOR ERC2 EYA2 FZD1 GDI2 GRID2 IFNA2 IL13RA1 KCNJ16 KIF5C KLHL35 LMO4 LOC644450 LOX MAIP1 MAP2K3 MPIG6B MRPL19 NUP93
PLOD2 PLP1 PLS3 PLSCR2 PLSCR4 PLVAP PLXDC1 PLXNA1 PLXNB1 PODXL POLE2 POLR2J POLR3F POP5 PPP2R5D PRKAG2 PTBP2 RAB27A RASGRF1 RBM15B RFPL2 RFX1 RHOV RIMS2 RNASEH2A
RRP8 SERPINB13 SERPINB3 SIKE1 SLC17A2 SLC22A1 SLC22A5 SLC29A1 SLC30A10 SLC35E2A SLC38A6 SLC38A7 SLC3A2 SMYD3 SNAPC3 SNCA SOD2 SPN SPPL2B SQLE SRC SRGN SRPK3 SSTR3 UBQLN2
VEGFA VWA7

Down-regulated or lower (80):
ABI2, AK2, AKR1B1, AKR1C1, AMACR, ANKRA2, ARHGAP19, ART3, ASAP2, ASB4, ATP2B4, ATP6V1D, ATXN2L, AURKA, BCAT1, BCL7A, BHLHE40, BUB1, C2orf68, C2orf72, CACTIN, CADM4, CALU, CAPZA1, CBFA2T2,
CCL5, CELSR3, CLCN4, CLCNKB, CLN8, CPNE6, CSF2RA, DIPK2B, DRAM1, EFR3B, EHMT1, EPS15, ESD, FBLN1, G6PC2, GMDS, GPRASP3, GRIN1, H4C4, HLA-DMA, HTR5A, ILK, ITGB4, KCTD12, LDLRAP1,
LINC01565, LPGAT1, NOX4, NPHP4, NR4A2, NUDT7, OR10J1, POLR1HASP, PPP2R5A, PRPF4, PTMA, RUVBL1, TDRD3, ULK2, VGLL4, XBP1, ZNF79, ZNF839, ZNF84, ZNF93, ZNHIT1, ZNHIT3, ZNRF4, ZP2, ZPBP,
ZRSR2, ZSCAN12, ZSCAN16, ZYX, ZZEF1
